AGN 190299
Homo sapiens, Enrichr library Proteomics Drug Atlas 2023

Set type: proteins whose abundance changes after treatment with a compound
Resource: https://www.nature.com/articles/s41587-022-01539-0

Up-regulated or higher (146):
- NDUFAB1 (NADH:ubiquinone oxidoreductase subunit AB1)
- ELF3 (E74 like ETS transcription factor 3)
- APOBEC3B (apolipoprotein B mRNA editing enzyme catalytic subunit 3B)
- MRPS14 (mitochondrial ribosomal protein S14)
- GLRX5 (glutaredoxin 5)
- CASP9 (caspase 9)
- MRPL12 (mitochondrial ribosomal protein L12)
- BMP4 (bone morphogenetic protein 4)
- TESC (tescalcin)
- SYNE3 (spectrin repeat containing nuclear envelope family member 3)
- AKT1S1 (AKT1 substrate 1)
- SIPA1L2 (signal induced proliferation associated 1 like 2)
- UNC5B (unc-5 netrin receptor B)
- CLTA (clathrin light chain A)
- SOX7 (SRY-box transcription factor 7)
- ITGB2 (integrin subunit beta 2)
- GPAM (glycerol-3-phosphate acyltransferase, mitochondrial)
- CCDC167 (coiled-coil domain containing 167)
- PLD1 (phospholipase D1)
- FBXL3 (F-box and leucine rich repeat protein 3)
- TMEM131L (transmembrane 131 like)
- DCLRE1B (DNA cross-link repair 1B)
- ZNF827 (zinc finger protein 827)
- ZC4H2 (zinc finger C4H2-type containing)
- ABHD17C (abhydrolase domain containing 17C, depalmitoylase)
- PCDH1 (protocadherin 1)
- CAMK4 (calcium/calmodulin dependent protein kinase IV)
- CDH1 (cadherin 1)
- BAG4 (BAG cochaperone 4)
- DHCR7 (7-dehydrocholesterol reductase)
- GNPAT (glyceronephosphate O-acyltransferase)
- RPLP1 (ribosomal protein lateral stalk subunit P1)
- MED8 (mediator complex subunit 8)
- HES1 (hes family bHLH transcription factor 1)
- ALKBH7 (alkB homolog 7, RNA demethylase)
- MDP1 (magnesium dependent phosphatase 1)
- IGF1R (insulin like growth factor 1 receptor)
- ZBTB41 (zinc finger and BTB domain containing 41)
- DENND5B (DENN domain containing 5B)
- SIRT3 (sirtuin 3)
- SMAD3 (SMAD family member 3)
- GLDC (glycine decarboxylase)
- PTP4A2 (protein tyrosine phosphatase 4A2)
- ARL15 (ARF like GTPase 15)
- GINS2 (GINS complex subunit 2)
- ID1 (inhibitor of DNA binding 1)
- EYS (EGF-like photoreceptor maintenance factor)
- HAS3 (hyaluronan synthase 3)
- CELSR3 (cadherin EGF LAG seven-pass G-type receptor 3)
- NUCB1 (nucleobindin 1)
- PLOD2 (procollagen-lysine,2-oxoglutarate 5-dioxygenase 2)
- LRFN1 (leucine rich repeat and fibronectin type III domain containing 1)
- UPP1 (uridine phosphorylase 1)
- RBX1 (ring-box 1)
- PPM1L (protein phosphatase, Mg2+/Mn2+ dependent 1L)
- ABTB2 (ankyrin repeat and BTB domain containing 2)
- ANKRD36C (ankyrin repeat domain 36C)
- FLYWCH1 (FLYWCH-type zinc finger 1)
- ELF4 (E74 like ETS transcription factor 4)
- PFDN4 (prefoldin subunit 4)
- SLC25A28 (solute carrier family 25 member 28)
- GDE1 (glycerophosphodiester phosphodiesterase 1)
- SPRED1 (sprouty related EVH1 domain containing 1)
- ROGDI (rogdi atypical leucine zipper)
- NFU1 (NFU1 iron-sulfur cluster scaffold)
- OASL (2'-5'-oligoadenylate synthetase like)
- EIF5A2 (eukaryotic translation initiation factor 5A2)
- SP100 (SP100 nuclear body protein)
- FANCB (FA complementation group B)
- SYN2 (synapsin II)
- GKAP1 (G kinase anchoring protein 1)
- FAM133B (family with sequence similarity 133 member B)
- NRIP1 (nuclear receptor interacting protein 1)
- FBXO17 (F-box protein 17)
- AREL1 (apoptosis resistant E3 ubiquitin protein ligase 1)
- HEBP2 (heme binding protein 2)
- EME1 (essential meiotic structure-specific endonuclease 1)
- MARCKS (myristoylated alanine rich protein kinase C substrate)
- PLSCR1 (phospholipid scramblase 1)
- PTPRJ (protein tyrosine phosphatase receptor type J)
- PLEKHA7 (pleckstrin homology domain containing A7)
- UBE2G2 (ubiquitin conjugating enzyme E2 G2)
- SH3TC1 (SH3 domain and tetratricopeptide repeats 1)
- CDR2L (cerebellar degeneration related protein 2 like)
- CTHRC1 (collagen triple helix repeat containing 1)
- FNTB (farnesyltransferase, CAAX box, subunit beta)
- MIEN1 (migration and invasion enhancer 1)
- KLF10 (KLF transcription factor 10)
- RAB5IF (RAB5 interacting factor)
- ERICH5 (glutamate rich 5)
- DBI (diazepam binding inhibitor, acyl-CoA binding protein)
- VKORC1 (vitamin K epoxide reductase complex subunit 1)
- TP53 (tumor protein p53)
- FBXL15 (F-box and leucine rich repeat protein 15)
- TOX2 (TOX high mobility group box family member 2)
- SKP1 (S-phase kinase associated protein 1)
- SGTA (small glutamine rich tetratricopeptide repeat co-chaperone alpha)
- HOXA10 (homeobox A10)
- PUM1 (pumilio RNA binding family member 1)
- ZBED1 (zinc finger BED-type containing 1)
- TMEM106C (transmembrane protein 106C)
- ERI1 (exoribonuclease 1)
- LRIG3 (leucine rich repeats and immunoglobulin like domains 3)
- LTBP3 (latent transforming growth factor beta binding protein 3)
- PEA15 (proliferation and apoptosis adaptor protein 15)
- VSIR (V-set immunoregulatory receptor)
- TAF1B (TATA-box binding protein associated factor, RNA polymerase I subunit B)
- PXDN (peroxidasin)
- LYST (lysosomal trafficking regulator)
- FAU (FAU ubiquitin like and ribosomal protein S30 fusion)
- IRF2 (interferon regulatory factor 2)
- CYP24A1 (cytochrome P450 family 24 subfamily A member 1)
- KPNA5 (karyopherin subunit alpha 5)
- FAM177A1 (family with sequence similarity 177 member A1)
- CLCN3 (Cl-/H+ antiporter 3)
- TLL2 (tolloid like 2)
- DHRS3 (dehydrogenase/reductase 3)
- CCND3 (cyclin D3)
- FAN1 (FANCD2 and FANCI associated nuclease 1)
- PEX19 (peroxisomal biogenesis factor 19)
- ZNF440 (zinc finger protein 440)
- CCSAP (centriole, cilia and spindle associated protein)
- MED29 (mediator complex subunit 29)
- IGFBP6 (insulin like growth factor binding protein 6)
- CDC42EP1 (CDC42 effector protein 1)
- KLK6 (kallikrein related peptidase 6)
- SYNE4 (spectrin repeat containing nuclear envelope family member 4)
- CRIP1 (cysteine rich protein 1)
- PJA1 (praja ring finger ubiquitin ligase 1)
- TIAM1 (TIAM Rac1 associated GEF 1)
- TSTD1 (thiosulfate sulfurtransferase like domain containing 1)
- LAMA3 (laminin subunit alpha 3)
- NDST1 (N-deacetylase and N-sulfotransferase 1)
- MPZL2 (myelin protein zero like 2)
- FAM241B (family with sequence similarity 241 member B)
- NNT (nicotinamide nucleotide transhydrogenase)
- CBY1 (chibby 1, beta catenin antagonist)
- PPME1 (protein phosphatase methylesterase 1)
- AMMECR1L (AMMECR1 like)
- CYBA (cytochrome b-245 alpha chain)
- SIK2 (salt inducible kinase 2)
- IFT88 (intraflagellar transport 88)
- ZNRD2 (zinc ribbon domain containing 2)
- ZNF888 (zinc finger protein 888)
- EPB41L1 (erythrocyte membrane protein band 4.1 like 1)
- MID1IP1 (MID1 interacting protein 1)

Down-regulated or lower (144):
ABCC10, AGPAT4, AGRN, ALMS1, AMDHD1, ANKRD13D, ATXN7L2, AXIN2, BDNF, BRD8, BTBD3, CACNB3, CAMKK1, CDC42EP3, CDKN3, CEP85, CMC4, CNKSR1, COL13A1, COMMD6, COQ10B, CROCC2, CRTC3, CRYM, CUL7,
CYP1A1, DAAM1, DKK1, DTD2, EDEM2, EIF3C, ENGASE, ENTR1, EVI5L, EXPH5, FAM110C, FAM241A, FCHO1, FHIT, FKBP1A, FOSL1, GAS6, GCNT1, GLRX, GOLGA4, GPATCH2L, GTF2A1, HDDC3, HOXB9, HSPA1L,
IQCJ-SCHIP1, ITPRIP, JPT2, KCTD18, KLHDC2, L1CAM, LAMB3, LEPROTL1, LETMD1, LMBRD1, MAN2B2, MAP3K1, MARCHF5, MAX, MCF2L, MCFD2, MCOLN1, MED4, MOSPD3, MTSS2, MYBL2, N4BP3, NAV3, NCOR1, NDEL1,
NEDD4, NR4A2, NT5C3B, OBSL1, OSMR, OTUB2, PACC1, PCBD1, PCBD2, PDE2A, PDGFRL, PDZD11, PHYKPL, PKM, PLEKHA8, PLSCR3, POFUT4, PPP2R2D, PRDX4, PRG4, PSIP1, PSMB9, PTBP1, RAB36, RAB40C,
RCAN1, RELB, RGL3, ROBO3, RUSC2, SERPINE1, SGSH, SIDT2, SIRT2, SLC12A4, SLC25A44, SLC2A3, SLC35C1, SLC41A3, SNRPC, SPATA20, SPATA33, SPNS1, SRSF9, SUPT7L, TCIRG1, TGFB1, TIMP1, TMC4, TMEM101,
TMEM106B, TMEM120B, TMEM200A, TNFRSF21, TOMM40L, TROAP, UBE2A, ULK1, UPRT, VIM, WDFY2, WDR59, WTAP, XYLT2, ZFP36L2, ZHX2, ZNF142, ZNF618, ZNF652
